Organism: Homo sapiens
Source: Enrichr library LINCS L1000 Chem Pert
Set type: genes differentially expressed after treatment with a drug or compound
Resource: https://clue.io/

Up-regulated or higher (28):
ABCC2, AMZ2, ARFIP2, ARMC9, ARRB2, ATP2B4, BRAP, C6orf62, CCNF, CD6, CDK10, CEP57, COPZ2, DEXI, ECEL1, EDN2, FMO2, FOXO3, HCG4, HLA-DQB1, HRH3, NFX1, NRG1, PTK2B, RC3H2,
UTP25, ZNF862, ZNF91

Down-regulated or lower (39):
- AKAP13 (A-kinase anchoring protein 13)
- TBX10 (T-box transcription factor 10)
- EDA2R (ectodysplasin A2 receptor)
- AFF1 (ALF transcription elongation factor 1)
- LAMB1 (laminin subunit beta 1)
- LOC100507009
- RPA1 (replication protein A1)
- PKLR (pyruvate kinase L/R)
- NRIP3 (nuclear receptor interacting protein 3)
- PCBD1 (pterin-4 alpha-carbinolamine dehydratase 1)
- WSB2 (WD repeat and SOCS box containing 2)
- BICD2 (BICD cargo adaptor 2)
- TM4SF1 (transmembrane 4 L six family member 1)
- ZKSCAN5 (zinc finger with KRAB and SCAN domains 5)
- NPEPL1 (aminopeptidase like 1)
- ITGB5 (integrin subunit beta 5)
- REEP4 (receptor accessory protein 4)
- ETS1 (ETS proto-oncogene 1, transcription factor)
- PRAMEF11 (PRAME family member 11)
- RGS5 (regulator of G protein signaling 5)
- TBC1D1 (TBC1 domain family member 1)
- COMMD8 (COMM domain containing 8)
- ZNF362 (zinc finger protein 362)
- JMJD1C (jumonji domain containing 1C)
- TXNRD1 (thioredoxin reductase 1)
- KRT5 (keratin 5)
- CTSE (cathepsin E)
- WNT7A (Wnt family member 7A)
- ITCH (itchy E3 ubiquitin protein ligase)
- HOXB8 (homeobox B8)
- KLF9 (KLF transcription factor 9)
- NCAM1 (neural cell adhesion molecule 1)
- PTPN22 (protein tyrosine phosphatase non-receptor type 22)
- USP15 (ubiquitin specific peptidase 15)
- BAHCC1 (BAH domain and coiled-coil containing 1)
- RREB1 (ras responsive element binding protein 1)
- CWH43 (cell wall biogenesis 43 C-terminal homolog)
- IGHM (immunoglobulin heavy constant mu)
- BRD3OS (BRD3 opposite strand)

Set: CPC015 NPC 24H-naloxone benzoylhydrazone-10.0
